Organism: Homo sapiens
Source: Harmonizome dataset LINCS L1000 CMAP CRISPR Knockout Consensus Signatures
Set type: gene perturbation
Association: gene-gene associations by differential expression of gene A following perturbation of gene B
Measurement: gene expression by L1000 assay

Increased expression (250):
NFKBIE, MEIS2, MMP2, NBPF10, FGG, ALDH1A2, IRS1, G0S2, MTUS1, TNS3, FBXO21, TBL1X, SCUBE2, MEIS1, NR2F1, SLIT2, AZGP1, SETBP1, PCP4, KANK2, ZFP36L1, AGR2, DPYSL3, MECOM, ANO1,
BST2, CES1, LRIG1, FBLN1, CACNA2D2, MMP7, ADGRL2, MGLL, IGF2BP3, RB1, CTSH, MYH11, SFRP1, SLC39A6, AUTS2, COL6A2, UCP2, STIP1, PBX1, IGF1, ACSL1, RRBP1, LTBP2, SEMA3C, KRT18,
MUC1, TGFBR2, DDR2, WT1, LAMP5, NOTCH2, COL4A5, CCL4, IL1R1, RARRES2, AHCYL1, AURKB, DOCK9, WWC3, LEF1, KLK11, PPP1R13B, GREB1, COL6A3, LAMB1, TACSTD2, MPPED2, LRP5, NBL1, CUX1,
SFRP4, TGM2, C4BPA, PTGIS, APOD, TNS1, ESR1, PDE10A, BCAT2, F13A1, ELAC2, PLXNB2, MYH10, MTF2, OGN, PDZRN3, COL15A1, CEL, SCNN1A, DUSP6, FBP1, CFD, C7, CFB, TTC39A,
CPE, SOBP, SCRIB, GNA11, SOX17, NADK, AKR1C2, NBEA, SLPI, SORL1, HBB, RBPMS, LRRC41, OSBPL10, NELL1, CNN1, PRRC2C, ACP2, NUMA1, RAP1GAP, DHRS2, LY6E, PLXNB1, CTSZ, EDNRA,
MAGED2, GPC3, HYOU1, PFKFB3, LAMA5, CHD4, ACTG2, TNNC1, EIF4G1, MLPH, GALNT7, NCOA3, WNT5A, SORBS1, SERINC5, RERE, EMILIN1, ACADVL, ABCG1, LCN2, ABCB6, MYRF, COL4A2, ANPEP, SCG5,
HAT1, RABEP2, SCGB1D2, SMTN, VWF, MUC16, GABRE, TNS2, HOXB6, FILIP1L, BTG2, NRCAM, PBX3, LAMP1, CHD7, TGFB1I1, CYP4B1, COL4A6, MATN2, TCN1, CELSR1, ALDH1A3, AMOTL2, ATP2A3, CALB1,
KCNK3, FUT8, RPS6KA2, NEAT1, TFF3, GYG1, PAFAH1B1, PDZD2, RBFOX2, YAP1, TCIRG1, DES, NKX3-1, FLNA, EML3, CBS, TGFB1, EPHX1, PEG10, FGB, NXN, NDNF, ZNF532, STUB1, CP,
ANXA3, ISLR, COL5A1, KCND3, PLAAT3, PAX5, TCF4, FOXO1, TENT4A, LIMCH1, CLU, NEFH, LRP4, DNMT1, HNRNPA3, COL6A1, H1-0, AEBP1, CBX1, VASH1, PLXNC1, PAEP, COL3A1, CYP2B6, SRSF11,
SEC62, ELN, ALAS1, APBB2, FGA, HSPA1A, REEP1, OSR2, CST1, PTP4A3, WFDC2, KLHL23, ALOX5, MPRIP, DLK1, FOLR1, ATP9A, BTG1, TTC3, LPCAT1, AMH, TMCC1, ALB, PHACTR2, ENG

Decreased expression (249):
CXCL14, IFI27, ADI1, DRC9, TXNDC9, FABP7, SLC1A1, IFIT1, S100A7, SATB2, CHP1, PADI2, PCK1, CSTA, S100A14, CLCA1, KRT6B, RETREG1, IRF6, CD59, GRB7, MUC2, CLCA4, MS4A12, ATF3,
MEN1, ZG16, PIP5K1B, F12, KRT6A, KCNJ16, HOPX, BAMBI, PLGRKT, TLCD3A, FAR2, CXADR, SPINK2, RBM3, BBOX1, KRT5, KLF4, FCGBP, GGH, S100A10, MLF1, SPRR1B, MT1H, ISG15, GPRC5A,
CRABP1, GPA33, ANXA1, FOXG1, CHMP5, KRT15, DNAJB9, SMAGP, CDCA4, TOB1, TUBB2A, LGALS13, ISG20, DMAC2L, SULT1B1, AKAP12, MSMO1, FAS, CIAO3, MT1E, RCAN1, SLC26A3, SPINK4, RAB4A, DMTF1,
LTF, CEACAM7, EMP1, PRR7, RPP40, CHPT1, CYB5R4, LYRM4, GTPBP8, CASP7, HPRT1, GBA3, HMGCS1, BEX1, ALDH5A1, MPO, COX7A2L, IL6R, MT1G, TXN, SPINK5, NDUFB5, KRT20, UQCRC2, UGT2B17,
GSTO1, COMMD8, PGAP3, AHCY, TUBA1A, WEE1, LRRC19, SDHAF3, ADORA2B, NXT2, ACOT9, IFI44, ADA, ABLIM1, C1orf54, CKS2, ITM2C, TCEAL9, CTNND1, FABP1, LXN, SCRG1, CA12, ACAT2, DHX32,
ADH1C, FRZB, CYB561, TICAM1, DOK5, HSPA2, BAALC, POSTN, RFK, FAM30A, CA2, TSNAX, TMEM9B, VWA5A, MAT2B, HERC6, HIGD1A, IFI44L, LYPD3, TOR1A, SLC5A6, FXYD3, KRT16, MEF2C, KRT81,
MIR22HG, SCO2, CDR2, MRPS33, PTTG1, FMO4, CYP3A5, RIOK3, HMGA1, AKR1B10, CLDN8, ZFP36L2, HLA-B, ABITRAM, NAT2, SLC26A2, GPX1, TSPAN13, CHP2, IFI6, LIPT1, CALML5, ECI2, TYRP1, TAGLN2,
RPS14P3, RIPOR2, CLTB, SLC25A15, POLE3, JAG1, SEMA5A, SPA17, KLRB1, TEX10, IFIT5, PTPRN2, STON1, LMO2, MT1HL1, CCN2, STAG3, NETO2, ATP5F1C, PTGES, CMAHP, SELL, CLC, IFIH1, DYRK4,
CEMIP, NOX1, LGALS4, PCSK1N, TMEM168, USP18, FAM171A1, PSMA6, POPDC3, CNN3, CHI3L2, RANBP9, CCP110, ACOT13, FOS, ASF1A, PKP1, AQP8, CHMP1B, PRDX4, RPL26L1, GFAP, ZFAND1, DSG3, SIRT5,
MAPKAPK5, SKIC8, ARL14, PLPPR4, SKP1, BBOF1, DNASE1L3, TMEM14B, CFAP20, BAG5, KHDRBS3, STK10, OCRL, HILPDA, PSMD10, IFIT3, RHOB, MREG, TP53I3, JPT1, PTRH2, MSRA, UGT2B15, KRT14

Gene list: PDSS2
prenyl (decaprenyl) diphosphate synthase, subunit 2. The protein encoded by this gene is an enzyme that synthesizes the prenyl side-chain of coenzyme Q, or ubiquinone, one of the key elements in the respiratory chain. The gene product catalyzes the formation of all trans-polyprenyl pyrophosphates from isopentyl diphosphate in the assembly of polyisoprenoid side chains, the first step in coenzyme Q biosynthesis. Defects in this gene are a cause of coenzyme Q10 deficiency.[provided by RefSeq, Oct 2009] (NCBI Entrez Gene Database, 57107)
Link: https://ncbi.nlm.nih.gov/gene/57107
